Gene set: Sonidegib_COLO 205
Species: Homo sapiens
Database: Harmonizome dataset Tahoe Therapeutics Tahoe 100M Perturbation Atlas
Description: Sonidegib perturbation in COLO 205 cell line (Tahoe Therapeutics)
Set type: drug perturbation
Association: gene-drug perturbation associations by differential expression of gene following drug perturbation
Measurement: gene expression by RNA-seq

Increased expression (100):
- LCN2 (lipocalin 2)
- EXT1 (exostosin glycosyltransferase 1)
- SYNE2 (spectrin repeat containing nuclear envelope protein 2)
- SPTBN1 (spectrin beta, non-erythrocytic 1)
- B2M (beta-2-microglobulin)
- PARP14 (poly(ADP-ribose) polymerase family member 14)
- PHF3 (PHD finger protein 3)
- IFNGR1 (interferon gamma receptor 1)
- RNF213 (ring finger protein 213)
- MX1 (MX dynamin like GTPase 1)
- TSC22D1 (TSC22 domain family member 1)
- IFI6 (interferon alpha inducible protein 6)
- EPCAM (epithelial cell adhesion molecule)
- ZMYND8 (zinc finger MYND-type containing 8)
- BTBD9 (BTB domain containing 9)
- MX2 (MX dynamin like GTPase 2)
- ZBTB20 (zinc finger and BTB domain containing 20)
- PARP4 (poly(ADP-ribose) polymerase family member 4)
- LIMA1 (LIM domain and actin binding 1)
- STAT1 (signal transducer and activator of transcription 1)
- UBAC2 (UBA domain containing 2)
- SMAD3 (SMAD family member 3)
- ARGLU1 (arginine and glutamate rich 1)
- LDHA (lactate dehydrogenase A)
- LRBA (LPS responsive beige-like anchor protein)
- DSPP (dentin sialophosphoprotein)
- FAT1 (FAT atypical cadherin 1)
- LOC112694756 (uncharaterized LOC112694756)
- PKM (pyruvate kinase M1/2)
- GMDS (GDP-mannose 4,6-dehydratase)
- ARHGAP26 (Rho GTPase activating protein 26)
- ATP11A (ATPase phospholipid transporting 11A)
- IFIT3 (interferon induced protein with tetratricopeptide repeats 3)
- NCKAP5 (NCK associated protein 5)
- SP100 (SP100 nuclear body protein)
- B4GALT5 (beta-1,4-galactosyltransferase 5)
- STK24 (serine/threonine kinase 24)
- TRIO (trio Rho guanine nucleotide exchange factor)
- CTNNA1 (catenin alpha 1)
- PRKCA (protein kinase C alpha)
- ADAM10 (ADAM metallopeptidase domain 10)
- AKAP13 (A-kinase anchoring protein 13)
- CHST11 (carbohydrate sulfotransferase 11)
- ABLIM1 (actin binding LIM protein 1)
- APP (amyloid beta precursor protein)
- ELOF1 (elongation factor 1)
- ASPH (aspartate beta-hydroxylase)
- TMC5 (transmembrane channel like 5)
- IQGAP1 (IQ motif containing GTPase activating protein 1)
- MACF1 (microtubule actin crosslinking factor 1)
- SMC1A (structural maintenance of chromosomes 1A)
- APOL1 (apolipoprotein L1)
- KLF5 (KLF transcription factor 5)
- EPB41L1 (erythrocyte membrane protein band 4.1 like 1)
- RALGAPA2 (Ral GTPase activating protein catalytic subunit alpha 2)
- AFF1 (ALF transcription elongation factor 1)
- MUC13 (mucin 13, cell surface associated)
- FNDC3A (fibronectin type III domain containing 3A)
- PCCA (propionyl-CoA carboxylase subunit alpha)
- SPATS2L (spermatogenesis associated serine rich 2 like)
- OAS2 (2'-5'-oligoadenylate synthetase 2)
- ZHX2 (zinc fingers and homeoboxes 2)
- OAS1 (2'-5'-oligoadenylate synthetase 1)
- SFTPA2 (surfactant protein A2)
- PAN3 (poly(A) specific ribonuclease subunit PAN3)
- MYH9 (myosin heavy chain 9)
- CYP3A5 (cytochrome P450 family 3 subfamily A member 5)
- SIPA1L2 (signal induced proliferation associated 1 like 2)
- DUSP10 (dual specificity phosphatase 10)
- IGF1R (insulin like growth factor 1 receptor)
- LYZ (lysozyme)
- PLOD2 (procollagen-lysine,2-oxoglutarate 5-dioxygenase 2)
- MAN1A1 (mannosidase alpha class 1A member 1)
- EGLN3 (egl-9 family hypoxia inducible factor 3)
- MAP7 (microtubule associated protein 7)
- XAF1 (XIAP associated factor 1)
- KIAA1217 (KIAA1217)
- SET (SET nuclear proto-oncogene)
- CEMIP (cell migration inducing hyaluronidase 1)
- EPSTI1 (epithelial stromal interaction 1)
- CTNND1 (catenin delta 1)
- EIF2AK2 (eukaryotic translation initiation factor 2 alpha kinase 2)
- ABHD2 (abhydrolase domain containing 2, acylglycerol lipase)
- FARP1 (FERM, ARH/RhoGEF and pleckstrin domain protein 1)
- CUL3 (cullin 3)
- IFI27 (interferon alpha inducible protein 27)
- HKDC1 (hexokinase domain containing 1)
- TRERF1 (transcriptional regulating factor 1)
- DIAPH1 (diaphanous related formin 1)
- MGAT5 (alpha-1,6-mannosylglycoprotein 6-beta-N-acetylglucosaminyltransferase)
- HLA-A (major histocompatibility complex, class I, A)
- GNPDA1 (glucosamine-6-phosphate deaminase 1)
- GAPDH (glyceraldehyde-3-phosphate dehydrogenase)
- APLP2 (amyloid beta precursor like protein 2)
- SHB (SH2 domain containing adaptor protein B)
- SERINC5 (serine incorporator 5)
- CEMIP2 (cell migration inducing hyaluronidase 2)
- FAAH2 (fatty acid amide hydrolase 2)
- NFAT5 (nuclear factor of activated T cells 5)
- CATSPERB (catsper channel auxiliary subunit beta)

Decreased expression (100):
- EGR1 (early growth response 1)
- HSP90B1 (heat shock protein 90 beta family member 1)
- HSPA5 (heat shock protein family A (Hsp70) member 5)
- GFPT1 (glutamine--fructose-6-phosphate transaminase 1)
- VIM (vimentin)
- NDRG1 (N-myc downstream regulated 1)
- C6orf132 (chromosome 6 open reading frame 132)
- HMGCS1 (3-hydroxy-3-methylglutaryl-CoA synthase 1)
- EZR (ezrin)
- MT2A (metallothionein 2A)
- FTH1 (ferritin heavy chain 1)
- S100P (S100 calcium binding protein P)
- FOS (Fos proto-oncogene, AP-1 transcription factor subunit)
- RBM39 (RNA binding motif protein 39)
- RPS8 (ribosomal protein S8)
- SLC7A11 (solute carrier family 7 member 11)
- DDIT3 (DNA damage inducible transcript 3)
- TMSB10 (thymosin beta 10)
- CTBP2 (C-terminal binding protein 2)
- EFNB2 (ephrin B2)
- AKAP9 (A-kinase anchoring protein 9)
- HSPA9 (heat shock protein family A (Hsp70) member 9)
- SETD5 (SET domain containing 5)
- RPL35A (ribosomal protein L35a)
- TNS4 (tensin 4)
- RPL37A (ribosomal protein L37a)
- IGFBP3 (insulin like growth factor binding protein 3)
- PDIA3 (protein disulfide isomerase family A member 3)
- YWHAZ (tyrosine 3-monooxygenase/tryptophan 5-monooxygenase activation protein zeta)
- MORF4L2 (mortality factor 4 like 2)
- FOSL1 (FOS like 1, AP-1 transcription factor subunit)
- CALR (calreticulin)
- UGDH (UDP-glucose 6-dehydrogenase)
- AKAP12 (A-kinase anchoring protein 12)
- HERPUD1 (homocysteine inducible ER protein with ubiquitin like domain 1)
- MINDY2 (MINDY lysine 48 deubiquitinase 2)
- SQSTM1 (sequestosome 1)
- WASF2 (WASP family member 2)
- TMEM263 (transmembrane protein 263)
- RPL27A (ribosomal protein L27a)
- SMG1 (SMG1 nonsense mediated mRNA decay associated PI3K related kinase)
- FLNB (filamin B)
- LRRFIP1 (LRR binding FLII interacting protein 1)
- DNAJC3 (DnaJ heat shock protein family (Hsp40) member C3)
- ITGB1 (integrin subunit beta 1)
- SEC24A (SEC24 homolog A, COPII component)
- RAB6A (RAB6A, member RAS oncogene family)
- P4HB (prolyl 4-hydroxylase subunit beta)
- ACAP2 (ArfGAP with coiled-coil, ankyrin repeat and PH domains 2)
- CLIP1 (CAP-Gly domain containing linker protein 1)
- RABGEF1 (RAB guanine nucleotide exchange factor 1)
- SPARC (secreted protein acidic and cysteine rich)
- GOLGA4 (golgin A4)
- WARS1 (tryptophanyl-tRNA synthetase 1)
- ESRP1 (epithelial splicing regulatory protein 1)
- RPS27A (ribosomal protein S27a)
- SREBF2 (sterol regulatory element binding transcription factor 2)
- ANKRD11 (ankyrin repeat domain 11)
- GTF2B (general transcription factor IIB)
- RPS25 (ribosomal protein S25)
- MPRIP (myosin phosphatase Rho interacting protein)
- POLR2A (RNA polymerase II subunit A)
- ARF4 (ARF GTPase 4)
- CANX (calnexin)
- MUC20 (mucin 20, cell surface associated)
- IRF1 (interferon regulatory factor 1)
- CALU (calumenin)
- EIF1 (eukaryotic translation initiation factor 1)
- AHI1 (Abelson helper integration site 1)
- ZFAND3 (zinc finger AN1-type containing 3)
- BCL2L1 (BCL2 like 1)
- FDPS (farnesyl diphosphate synthase)
- RPL36 (ribosomal protein L36)
- RPS6 (ribosomal protein S6)
- GPBP1 (GC-rich promoter binding protein 1)
- MXD1 (MAX dimerization protein 1)
- SLC44A1 (solute carrier family 44 member 1)
- SCD (stearoyl-CoA desaturase)
- ITPKC (inositol-trisphosphate 3-kinase C)
- RPLP1 (ribosomal protein lateral stalk subunit P1)
- PDLIM5 (PDZ and LIM domain 5)
- RBPJ (recombination signal binding protein for immunoglobulin kappa J region)
- VEGFA (vascular endothelial growth factor A)
- FN1 (fibronectin 1)
- SEC31A (SEC31 homolog A, COPII component)
- GOLM2 (golgi membrane protein 2)
- SEC61B (SEC61 translocon subunit beta)
- TPT1 (tumor protein, translationally-controlled 1)
- TES (testin LIM domain protein)
- AP1G1 (adaptor related protein complex 1 subunit gamma 1)
- RPS17 (ribosomal protein S17)
- HM13 (histocompatibility minor 13)
- TOM1L2 (target of myb1 like 2 membrane trafficking protein)
- STARD4 (StAR related lipid transfer domain containing 4)
- MAGT1 (magnesium transporter 1)
- RPS19 (ribosomal protein S19)
- MANF (mesencephalic astrocyte derived neurotrophic factor)
- CDH13 (cadherin 13)
- DIS3 (DIS3 exosome endoribonuclease and 3'-5' exoribonuclease)
- SENP6 (SUMO specific peptidase 6)
